Organism: Homo sapiens
Source: Enrichr library RNAseq Automatic GEO Signatures Human
Set type: genes differentially expressed between conditions of a GEO RNA-seq study

Up-regulated or higher (250):
ABAT, AC241585.1, ADAMTS9, ADGRG6, ADORA2A, ADORA2B, ADRA2A, AHR, AKR1C1, AKR1C2, ALCAM, ALOXE3, AOX1, AP000936.1, AP3B2, ARHGAP31, ATP1B1, ATP2C2, B4GALNT2, B4GALT1, B4GALT5, BAIAP2L1, BARX2, BATF, BCAR3,
BDKRB2, BID, BIRC3, BPIFA4P, CCL2, CD83, CDC42EP3, CEBPD, CEMIP2, CH507-9B2.1, CHST7, CLDN1, COBLL1, COTL1, CPLX2, CTD-3214H19.16, DGAT2, DLX2, DNMBP, DRD1, DUSP10, EDN1, EEIG1, EFHD1, EFNA1,
EFNA3, EFNB1, EGFR, ELL3, EPAS1, EPOP, ERO1A, ERRFI1, EXT1, F2RL1, FAM107B, FAM167A, FAM20C, FAM222A, FAT1, FJX1, FRMD3, FRMD5, FZD9, GADD45A, GATA6, GBP2, GCH1, GFOD1, GFPT2,
GJB2, GNA12, GRAMD2B, GRB10, HIP1, HTR1D, ICAM1, ICOSLG, IER3, IFNAR2, IFNGR1, IFNGR2, IGF2, IGFL1, IL17C, IL17RB, IL32, IL6ST, IRAK2, IRGQ, ITGA2, ITGAV, JAK1, JMJD4, KCNF1,
KIF12, KIF3C, KLF10, KLHL5, KMO, KRT7, KRT89P, KYNU, LAMC2, LIF, LMO3, LOX, LOXL2, LRRC61, LTB, LURAP1L, MAOA, MAP3K14, MAP3K8, MBNL2, MEAK7, MGAT4A, MIR1915HG, MMD, MMP1,
MMP12, MTCL1, NEDD9, NFIL3, NFKB1, NFKB2, NFKBIA, NFKBIB, NFKBIE, NINJ1, NKX3-1, NOCT, NOL6, NPHS1, NPTX1, NTN4, NUAK2, OXTR, PALLD, PGLYRP2, PHF20, PHLDA1, PHOSPHO1, PIP4K2A, PIP5K1B,
PITX1, PLAU, PLK2, PLPP1, PLPP6, PMEPA1, PPP1R15B, PRAG1, PRKAR2B, PTAFR, PTGER4, PTGES, PTP4A3, PTPRJ, RAB3IP, RAB9A, RAPGEF5, RAPGEFL1, RASSF3, RBM47, RCAN1, RELB, RIPK2, RND1, ROBO1,
RP11-761N21.2, RPS6KA2, S100A3, SDCBP, SEC14L1, SEMA3C, SERPINB8, SERTAD2, SGMS1, SH3TC1, SHB, SHPK, SIPA1L3, SIX5, SLC16A9, SLC2A6, SLC41A2, SLC5A5, SLC6A6, SLCO4C1, SLK, SMAD1, SMAD3, SMOX, SOX4,
SPECC1L-ADORA2A, SPRY4, SPTSSA, SQOR, STAMBPL1, STAT5A, STK17B, STK40, STX11, STX3, TACC1, TGFA, THBS1, TICAM1, TIFA, TIMP1, TMCC3, TMEM106A, TMEM64, TNF, TNFAIP1, TNFAIP2, TNFAIP3, TNFRSF11B, TNFRSF12A,
TNFRSF21, TP53BP2, TRAF3, TRIB1, TRIM47, TRIP10, TVP23B, UBASH3B, UNC5B, UPP1, USP43, UVRAG, VDR, VHL, VMP1, VXN, WNT10B, WNT4, WNT5A, XKRX, ZBED10P, ZBTB21, ZC3H12C, ZNF101, ZNF804A

Down-regulated or lower (250):
ACACB, ACKR3, ADAMTS15, ADRA2C, AFAP1L2, AHNAK2, AJM1, AKAP5, AMIGO2, AMOT, ANKRD39, APAF1, APBA1, ARAP1, ARHGAP11B, ARHGEF19, ARHGEF37, ARID3A, ARMC9, ARSG, ASCL2, ATF7IP, ATP8B2, BARD1, BIK,
BLNK, BMF, BMP4, BRCA2, BRIP1, C14orf93, C17orf75, C1QTNF6, C2CD2L, C2orf72, C2orf81, CABLES1, CALHM2, CBX7, CCDC170, CCDC9B, CCNG2, CDT1, CEBPA, CEP126, CFAP206, CH17-472G23.4, CLSPN, CNNM4, CNTRL,
CRTC1, CSPG4, CTDSPL, CXXC4, CXXC5, CYP4F22, CYP4F35P, DAGLA, DBP, DDR2, DEGS2, DENND2B, DGCR6, DLG3, DOK7, DSCAM, DUX4L50, E2F8, EFCAB7, EPHB3, EPOR, ESPL1, FAM110C, FAM161B, FAM217B,
FAM53B, FGD3, FGFR2, FGFR3, FGFRL1, FOXO6, FRAT1, FRMD4A, FRMPD3, FZD4, GADD45B, GADD45G, GRB7, GREB1, GRM4, H2BC26, H2BC8, HCAR1, HES2, HEXIM1, HEXIM2, HFE, HILPDA, HOXA5, HR,
ID1, ID2, IGDCC3, IGSF9, IL1R1, INKA2, IQSEC1, ITPR1, JADE1, JAG2, KALRN, KANK2, KAT6B, KCTD15, KCTD7, KDM4B, KIFC3, LCA5, LFNG, LHX1, LIN52, LMX1B, LPCAT4, LRRC20, MAFB,
MESP1, METRNL, MLLT11, MMP16, MTERF2, MTMR4, NCKAP5L, NCOA2, NECTIN4, NET1, NPHP3, NPTXR, NXPE3, PAK6, PASK, PCNT, PDGFB, PEX11A, PHLDB1, PIF1, PIK3R1, PITPNM2, PKMYT1, PLCXD1, PLEKHA2,
PLEKHH2, PLIN2, PMP22, POLE, POLQ, PPP1R3B, PPP1R3D, PPP2R3B, PRICKLE1, PRR15L, PSRC1, RAB3A, RAB6C, RASA4, RASA4B, RBBP8NL, RCOR2, RETREG1, RGS12, RGS3, RGS9BP, RIMBP3, RIMS1, RMI2, RNF43,
RP1-34B20.21, RP11-111M22.2, RP11-480I12.9, RP13-104F24.3, RP4-583P15.15, RTN4RL1, S1PR5, SALL2, SAXO6, SEMA3F, SEMA6D, SEPTIN3, SEPTIN7P2, SGCG, SH3TC2, SHISA9, SKA1, SLC15A2, SLC24A1, SLC25A36, SLC25A42, SLIT2, SMYD4, SNAPC3, SNX33,
SOWAHC, SPTBN2, SRGAP2, SRGAP2B, SRGAP2C, ST8SIA4, STON1, SUFU, SUN2, SUSD3, SYCP2, SYDE1, SYT1, SYT17, TCF7L1, TEDC1, TET1, TEX14, TLE3, TMEM169, TMEM44, TNK2, TNRC6C, TOB1, TONSL,
TP73, TRERF1, TRIM45, TSC22D3, TTC39B, TXNIP, USP51, VASN, VIPR1, WNK2, WNT2B, XRCC3, ZIC4, ZKSCAN3, ZMAT1, ZMIZ1, ZMYM3, ZNF273, ZNF311, ZNF362, ZNF449, ZNF467, ZNF704, ZNF767P, ZNF792

Gene set: Cytokines Unliganded Alter Sensitivity GSE67295 3
Study: GSE67295
